# Galantamine

Organism: Homo sapiens
Source: Enrichr library LINCS L1000 Chem Pert Consensus Sigs
Set type: genes differentially expressed after treatment with a drug or compound
Resource: https://maayanlab.cloud/sigcom-lincs/#/Download

Up-regulated or higher (249):
TNC, GNA15, ACTA2, ARMCX1, ZKSCAN1, PLAT, S100A9, COL6A3, CX3CL1, MX2, FEZ1, MSMB, CD300A, KRT5, SET, LAMP3, PROM1, ADGRL2, HNRNPAB, RTP4, PLXNC1, CTSK, CXCL8, GUK1, PCYOX1L,
CPE, OAS1, GZMA, SLC6A14, SYNE2, COX4I1, ABCC5, BCL11A, SELL, TAGLN, C7, LPXN, GSTZ1, GPR171, ZNF512B, ALDH5A1, CAPG, OPTN, GNAS, PSCA, CCL19, LCN2, MECP2, NOP16, SYT17,
IL2RG, YME1L1, RPS6KA3, ACTG2, ZCCHC14, CARMIL1, CXCL2, SLC5A6, PPP1R3C, DVL3, CCNG1, RSL1D1, HSPA1A, SERPINF1, GYPC, NDUFB5, IFI44L, ESR1, NCK1, MMP9, GAS1, HERC5, CLIC1, PITPNC1, STUB1,
ATP6V1F, SPARCL1, SUSD4, TBC1D9B, NUDT1, FOS, PNN, TRIB2, POSTN, EDNRA, FAF2, EML4, DCAF7, GOLGA8A, CD53, DACT1, PI3, CES1, CALD1, C3, OAS2, VAMP8, DET1, TMEM255A, PTTG1,
FIS1, XPO7, TDP1, ATXN1, ELOVL6, CFAP20, CD200, CAST, SLC7A7, PHLDA1, FAIM, VPS28, PRRX1, PLXNA1, ARPC1A, ROBO1, BTN3A2, DNAJA1, ACSL5, ISG15, NPM1, MPHOSPH8, COPS4, STEAP1, MMP12,
S100A8, IVNS1ABP, NOTCH2NLA, CNOT4, TFAP2C, MRTFB, PEG3, TBX2, IL1RN, COG7, ARHGAP15, MAMLD1, HLA-DQA1, ADAM19, PLLP, LMO4, CD48, SERPINA3, PRRC2B, CCR5, NR2F2, DCLRE1C, PDZD2, MTMR4, GTF3A,
SKAP2, CD14, TRIM14, PTGIS, SUV39H1, OSBPL10, CDK14, HNMT, TRIM22, ATP9A, PAK1, MUC16, RRM2, UIMC1, SPRY4, MEF2C, ZNF652, RBP1, NPDC1, GFOD1, MYH11, KRT13, RSAD2, PLN, CTPS1,
HERC6, HIGD2A, CNN1, MUC5AC, TRIM29, OAS3, TIMP3, ENOPH1, STK10, TM4SF1, RBL2, CDH11, SPRED2, IFI44, SEMA3C, CCNA2, LYZ, IFI16, GM2A, MX1, G0S2, LCP2, PARVA, CXCL10, PSMD10,
BST2, USP10, STAT1, DLAT, NHP2, REEP1, EPYC, DIPK1A, FOXN3, SPRY1, OAT, KYNU, ZMYM3, AK4, ZW10, PURA, FAM3C, OXA1L, JMJD6, CSTA, IFIT1, PHLDA2, TRIB3, XAF1, PLSCR1,
ITGA4, TNFSF10, PLAC8, MYO1B, RARRES1, SERPINA5, THBS1, ANXA6, NFKBIE, F8, SERPINB3, ENC1, TBC1D9, ADD3, SRSF1, SPRR3, MYH10, LARP1, FXYD6, PSRC1, MARCKS, CHD9, ADGRG6, CSE1L

Down-regulated or lower (246):
ACOT9, ACTA1, ACTC1, ACTN4, ADAM9, ADGRE5, ADIRF, AKAP12, AKR1B1, ALCAM, ALDH1A1, ALDOB, ALOX5, ALPL, AMACR, ANXA1, AOX1, AQP1, AQP3, ARHGAP29, ASPH, ASS1, ATP1B3, AZU1, BASP1,
BIK, BIN1, BMP2, BSG, BTBD3, CA2, CALB1, CALML5, CALR, CAVIN2, CBLC, CCN3, CD55, CD9, CDKN1A, CDKN1C, CDO1, CFD, CH25H, CHAC1, CHCHD7, CHMP6, CLC, COL14A1, COL18A1,
COL4A3, COLEC12, CPM, CPS1, CRABP1, CRIP1, CRIP2, CRLF1, CSGALNACT1, CTSV, CXCL14, CYB5A, CYP2E1, DCLK1, DDIT4, DIO2, DLK1, DSC1, E2F2, EGLN3, ELOVL4, EMID1, ENPP4, EPB41L3, EXT1,
EZR, FBN2, FBXO11, FCER1A, FLG, FNDC3B, FOSL2, FOXO1, FSCN1, FSTL1, FTH1, FZD5, GABARAPL1, GADD45A, GADD45B, GAL, GALC, GALNT2, GALNT7, GBE1, GDF15, GGH, GJA1, GNAI1, GNG12,
GRIA2, GSTT1, HAL, HEY2, HHEX, HMG20B, HMGCS1, HOXB6, HSPA2, HSPG2, HTATIP2, ID1, IGFBP4, IRS2, JPT2, JUNB, JUND, KDM5D, KLF13, KLF7, KLK5, KRT10, KRT18, KRT7, LACTB2,
LEPROT, LGR5, LIMCH1, LPAR1, LRRC31, LYN, LYPLA2, MAF, MALL, MBIP, MBNL2, MCOLN1, MFAP2, MINK1, MME, MSX1, MT1E, MT1F, MT1G, MT1H, MT1HL1, MT1M, MT1X, MT2A, MTA1,
MTCL1, MYB, MYBPC1, NDRG1, NECTIN3, NEFH, NKX2-1, NMU, NPTX2, NRIP3, NUCB1, PBXIP1, PCCA, PCP4, PCSK5, PELI2, PF4, PFKL, PIM1, PLAGL1, PLD3, PLTP, POLR2I, PON3, PPBP,
PRKAR2B, PRKCSH, PROCR, PSAT1, PTPRE, PUF60, QDPR, QPCT, RABAC1, RAPGEF5, RBKS, RBM47, RCAN2, RCBTB2, RELN, RETREG1, RGS2, RHOB, RNF167, RORA, RPS6KA2, RTN2, S100P, SALL1, SCGB1D2,
SCGB2A1, SCGB2A2, SCPEP1, SERPINB2, SERPING1, SFTPA2, SFTPB, SFTPC, SHOX2, SIK1, SLC75A1, SLIT2, SNCA, SOCS1, SOCS2, SORBS2, SORD, SPOCK1, SSBP2, STAP2, STAR, STMN2, SYBU, TAX1BP3, TBC1D4,
TBCB, TCIM, TFB2M, TFF3, TFPI2, TGFB1, TGFBI, TIPARP, TLE4, TNFRSF1A, TPBG, TPSAB1, TPSB2, TSPAN15, TUBA4A, TXN, TYRP1, UCHL1, VAPA, YBX3, ZBTB18
